Organism: Homo sapiens
Source: Enrichr library L1000 Kinase and GPCR Perturbations
Set type: genes differentially expressed after knockdown, knockout, mutation or overexpression of the named gene
Resource: https://clue.io/

Up-regulated or higher (300):
DPY19L1P1, CASP9, IQSEC3, ANKRD36BP2, CLK4, TUBA8, MYCN, CCR7, AGO2, CDK19, PDK3, BTK, TEX28, CSTA, CRYBB2P1, FOXL1, LOC646934, GPR176, NDRG2, NPAS1, COL4A1, SLTM, COLEC10, HGC6.3, GPR88,
YBX3, GIPR, RBP3, P2RY1, TRAM2, GAPVD1, RAD23A, POLR1F, IL10RB, ELOVL5, PDPR, FUT5, EGLN3, ZNF446, SCN3B, ZNF7, ZSCAN12, MCF2L2, EN1, TUB, MC3R, TAS2R7, CEP164, PRO2012, HOXA7,
FAM86C1P, DDA1, EVI5, GUCY2F, DNASE2B, PAK5, HES2, SIX5, SAXO6, FOXE1, MECR, ATRNL1, GJA3, DYSF, TRIM29, ODF2, PEX12, CKAP2, MKI67, ATAD2B, UTF1, AP4M1, LOC100507619, ZNF771, RSPH14,
ZNF222, IL12A, USP8, PDCD11, LBX1, PKDREJ, ACHE, BAG4, DRC3, SLC66A3, MINK1, SP3P, FUCA1, C3orf36, FABP2, ZNF778, ANKFY1, LOC100294145, CKS2, PIBF1, NAGA, CACNA1S, ARSB, SCAI, BTBD7,
PTENP1, OR3A2, GALNT10, VDAC1, H2AC15, APBA2, CKAP4, SETD1A, KCNQ4, SNN, CNR1, MANBA, FRG1, MMP15, SLC18A3, TSGA10, DROSHA, SCRN3, AQP5, TOR1A, TFDP2, MAK16, IFT57, KIF25, STEAP1,
ZFX, H3C11, PPIP5K2, MIR622, HRH4, DHX8, ANKRD17, ODAM, IFT140, MUSK, CCDC40, PLEKHH3, KIT, HTR4, MAP4K3, DTWD1, NR1H4, ZNF234, TIE1, CACNA1B, PDE7B, MIOS, ITFG1, PNLIPRP2, SEMA6C,
HLA-DQB2, TSPAN2, ZNHIT6, FGF13, TMEM59L, CFAP44, RUVBL1, VPS54, AFDN, PCDHA2, DDI2, ZNF207, CPLX2, MRPS30, MS4A2, PDE10A, RAB3A, FLJ13224, RRP12, C22orf31, MT1G, GPX5, C11orf71, VIPR2, RFPL1S,
ARHGAP44, ADRB2, CLOCK, HRH3, GOSR2, EXOC6B, H2BC21, BICRA, TMEM120B, ZCCHC4, ALX4, PCDHGB6, TRPC5, BICD2, FGF18, PRR14, ADGRV1, PAGE4, DERL1, VPS50, LOC441204, HUS1, ANGPTL8, TALDO1, TAAR2,
WWC1, C1orf115, RARS2, KCNC3, ZSCAN5A, LAMB4, AQR, RAX, FOXO4, MTUS2, TTC3, ZNF211, TAS2R3, ZFTRAF1, KLHL36, METTL16, H4C6, EPO, TNFRSF10D, FAM131A, EFNA2, RARB, DBN1, ITGB6, POU3F4,
PCDHGA11, UBA6, PTCD1, FAM224A, ZNF329, RBM12B-AS1, ZNF480, RAP2B, MMP16, DOCK10, AQP6, STAM2, TXNL4B, GSK3A, PRKN, ZNF34, GABARAPL3, PLD1, CCDC70, CSNK1G1, DCTN2, TRAPPC11, ST6GALNAC5, GTF3C5, PTPRB,
HCG9, TP73, PCDHA5, GNAT3, PROX1, HP, CLEC4M, ESRRA, H2BC15, UTP14C, NPY6RP, MAGEH1, SPAST, RFC1, FNBP1L, CUL3, ESD, UPF2, PTCH2, HIGD1B, HSPG2, RMDN3, CEP72, ZFP64, FCGR1A,
LIAS, TREH, TLL1, ZNF157, CNOT4, PI4KA, H4C7, TFDP3, UBE2K, FGFR4, H4C11, GRIN2B, BMP15, UNKL, ZSCAN18, TM9SF3, ZFAND3, SLC19A1, ACO2, CHD9, IFNA10, S1PR5, NUDT7, MBNL2, TAPT1

Down-regulated or lower (300):
FAM76A, PIGP, OR10H3, UBQLN4, MKRN3, MERTK, POLR2J, C1QTNF1, CARF, OPRM1, SLC7A7, UQCRC1, COL11A2, DTYMK, KRT9, ADCY6, SAYSD1, TBCD, EYA3, POP1, CXCR1, C1orf21, AOX1, PCDHB17P, WDR62,
MFSD11, KCNJ1, DIP2A, HPCAL1, NEUROG1, NECTIN2, KIF1C, PTPN21, MTRF1L, ZIC4, SSPN, PCDHGB5, UGGT1, SOX5, ADAMTS6, DVL1, CYSLTR1, ARPC4, FOXN1, GJB5, OR3A1, BTC, CCDC177, DERA, IFNA5,
ZNF362, CLDN14, ABCB7, BTRC, FBXW12, SZRD1, LINC00474, TAAR3P, ERCC1, CHST4, GTF2H3, PPARA, NAA60, CCNC, MATCAP2, DSTNP2, SPATA1, H3C6, MAPKAPK3, PSMC3IP, PKD1, TES, PARP6, DENND6B, RGP1,
PLAU, MYOZ2, RBM26, KRTAP9-9, USP11, ATXN8OS, P2RY4, IL2, DESI2, HNRNPL, PCDHB1, FZD9, EMC6, FBXO4, BPESC1, IFNA2, BRAP, AP4E1, PRY, HSP90B1, ITM2B, HLA-DOA, MSC, ADGRB3, VPS8,
SQSTM1, PDE3B, DENR, LINC01565, VEZT, RHOT2, TM9SF1, THTPA, KRT33A, HBEGF, KIR3DX1, FRAS1, RNF17, MFAP3L, POLR2F, SPP2, NPPB, PDE4C, PDSS2, FASTKD2, TSC2, NKX2-2, ALX3, OR1A2, KRT12,
CELP, H2AP, APBA3, MAP3K14, SMAD3, LGALS4, CRYBA2, HCRT, KIR3DL1, OR2W1, ASMTL-AS1, POU3F1, SHB, MAGEC2, PRLH, FSTL4, AKAP13, LOC100272228, MLXIP, TINAGL1, NUBP2, PPIEL, EIF2B5, ZNF355P, PACS2,
PRR11, OPTN, RFX3, ATXN3L, HDLBP, PDGFD, OR7E87P, APBB1IP, KIAA0040, NRSN2, KCNAB3, IFNA17, NPHS1, PYGM, STUB1, MC5R, ALG8, POLR3G, PTPRJ, NSUN7, RNASEH2A, H2AZ1, GJA9, DMWD, B3GALT5,
B3GALT4, CCDC25, RBM28, UMOD, ARIH2, C9, MS4A5, SLC5A12, SLC39A1, EDA2R, MAGEC3, CIITA, PURG, CEP162, NOL9, PF4V1, LOC100131298, STYXL1, PLEKHM1, SCGB1D2, RAD9A, VCL, PSG11, PAX4, IFNA8,
ADCYAP1, ACADVL, MNAT1, TFAP2C, NCKAP1L, SCN1B, TRPM1, DEXI, MBIP, DDX52, LINC00837, SF3A3, SMG5, SPINT3, IL17RC, LHX5, DMC1, STT3A, CASP7, TNFAIP1, ARTN, RNF8, RHBDF1, CLTB, TTLL7,
LARGE1, TAB2, MYEF2, SPO11, CILP, OR2J2, PLA2G6, ZNHIT1, IGF2R, LCK, GPR12, DNAJA4, EDA, CMKLR1, NRXN2, TTTY2, CDC50B, MAP3K9, SMG7-AS1, AGPAT2, RELA, RFX5, CTNNB1, UBN1, ERI3,
PEX5L, HAUS2, LPAR3, KRT37, FAM131B, IL12RB1, KLF12, DELEC1, MCHR1, ZFP30, OR6A2, DAPK2, IZUMO4, CLIP3, NCAPG2, PCYT1A, SMIM2, ASCL1, LOC441601, GUCA1A, COL3A1, DPH2, MLLT11, PBOV1, MED4,
APBB3, IFNA4, CCNP, PACC1, ALG12, SLC39A9, HMGXB3, SREBF2, DIAPH3, GNL2, KIF5A, FAM13C, ITGA2, PDE5A, ZNF408, UBE2L3, RMND5B, OR2S2, LOC79015, GML, ZNF609, TNP1, AGBL3, CALML3, TACR1

Gene list: F2RL1 knockdown 96h HCC515
